Organism: Homo sapiens
Source: Harmonizome dataset Carcinogenome Chemical Perturbation Carcinogenicity Signatures
Set type: small molecule perturbation
Association: gene-small molecule perturbation associations by differential expression of gene following small molecule perturbation
Measurement: gene expression by L1000 assay

Increased expression (31):
CXCL2, SNAP25, HMOX1, ABHD4, TXNRD1, MYLK, TREM1, CCP110, KIF14, ABCB6, KEAP1, CHMP6, STIMATE, NOSIP, FOSL1, CYCS, STXBP2, ANO1, CSK, CIAO3, ABCC5, GPER1, GCLM, MYC, LOC122526780,
CCL2, TUFM, DCUN1D4, SIRT3, SQSTM1, GNAI2

Decreased expression (12):
- CCNB2 (cyclin B2)
- ST6GALNAC2 (ST6 N-acetylgalactosaminide alpha-2,6-sialyltransferase 2)
- TARBP1 (tRNA guanosine 2 -O-methyltransferase TARBP1)
- TM9SF3 (transmembrane 9 superfamily member 3)
- ADI1 (acireductone dioxygenase 1)
- YME1L1 (YME1 like 1 ATPase)
- CNDP2 (carnosine dipeptidase 2)
- TES (testin LIM domain protein)
- TXNDC9 (thioredoxin domain containing 9)
- IDH1 (isocitrate dehydrogenase (NADP(+)) 1)
- EIF5 (eukaryotic translation initiation factor 5)
- CASP7 (caspase 7)

Gene set: CRCGN014_HEPG2_3H:E17
tert-butylhydroquinone 40.0 um perturbation at 3 h in HEPG2 (Carcinogenome)
